Set: CPC006 A375 24H-importazole-60.0
Species: Homo sapiens
Database: Enrichr library LINCS L1000 Chem Pert
Set type: genes differentially expressed after treatment with a drug or compound
Resource: https://clue.io/

Up-regulated or higher (191):
AARS1 AASS ACD ALDH1L1 ALG12 AP2S1 APOE ARHGAP12 ATP1B1 BLTP1 BRD3OS BTF3P11 CA3 CAST CBLL1 CBX3 CCDC30 CCND2 CDC45 CDH3 CEP76 CGA CHAC1 CHMP4A CMAS
COPS7B CPD CSF2RA CTBP2 CXCL2 CXCR4 DDX28 DDX31 DICER1 DNASE1L2 DNMT1 DTNA EI24 ENDOU ERO1A ETS1 EXOSC4 FBXO7 FOXC2 FSD1 GMDS GMFB GPATCH8 GSAP HACL2
HAVCR1 HSPA1L HSPH1 HUNK HUS1 ICOS IDUA IFNGR1 IGHM IGHMBP2 IGKC IL13RA1 IL6ST INTS9 ITCH ITGB1BP1 ITGB5 ITSN1 IVD JAG2 JAKMIP2 KATNA1 KBTBD11 KCMF1 KCND3
KCNJ12 KCNK5 KCNMA1 KDM4A KHNYN KLHL9 KRT5 L1CAM LAMP2 LDAH LILRA2 LIN7A LMX1B LOC145678 LSM14A LSM7 LTBR MAGI1 MAPRE3 MARS1 MOCS2 MPC2 MPP3 MPZL1 MYCBP2
NPR1 NR0B1 NR0B2 NR2E3 NR3C1 NR4A1 NR4A3 NRXN2 NT5C NTRK2 OASL OCEL1 OGFRL1 OGT OPRPN OR7A5 P2RY2 PAX4 PCBD1 PCNA PGAM1 PGGT1B PIH1D1 PIP PIP4K2A
PLCB3 PLCE1 PLEKHA6 PLPBP PLSCR2 PNP PPFIBP2 PPIA PPP1CA PPP1R13L PPP2R3B PRPF18 PRPF40A PRR14 PSMB5 PVR QKI RAB3GAP1 RAD50 RBKS RELB RETSAT RFC5 RGS9 RTN3
SCAMP4 SFRP1 SLC27A3 SLC29A1 SULT1E1 SYTL2 TADA3 TAF1A TALDO1 TANC2 TAPBPL TAX1BP1 TBC1D1 TBC1D9B TCF12 TCF3 TCP10L3 TCTA TCTN1 TGFB2 THAP9 TIMP3 TM4SF1 TM9SF1 TRAM2
TRMT13 TSKU TXNRD1 UBE2C UBQLN2 UBR7 VEGFA WWC2 YME1L1 ZKSCAN4 ZNF329 ZNF492 ZNF512B ZNF646 ZSCAN32 ZWILCH

Down-regulated or lower (229):
ABCC6, ABCC8, ABCD1, ABHD5, ABLIM1, ACSBG1, ACVR2B, ACVRL1, ADAM17, ADAMTS2, ADCY2, ADD3, ADGRB3, ADH5, ADO, AGBL5, AKAP6, AKR1C1, AKT1, ALAD, ALDH6A1, AMT, AMZ2, ANK3, AP1M2,
APEH, APPBP2, AQP1, ARFIP2, ARHGAP1, ARHGAP25, ARHGAP35, ARID1A, ARMCX5, ARMCX6, ARPP19, ASAP3, ASB1, ASGR2, ASMT, ASPH, ATF7IP, ATG12, ATP2C1, ATP5MG, ATP5MJ, ATP5PB, ATP6V0C, ATP6V1D, ATP7A,
ATP9A, ATXN7L1, BABAM2, BASP1, BFAR, BID, BIRC2, BLCAP, BNC1, BRD7, BRF1, BRIX1, BTF3, CACNB1, CALM1, CALR, CAMK2B, CAMSAP1, CANX, CAPNS1, CAPRIN1, CASKIN2, CASP2, CCDC28A, CCL18,
CCR10, CD55, CD69, CD86, CDC42SE1, CDKN2D, CEACAM5, CENPE, CEP57, CHN2, CIAO1, CIB2, CISD1, CLCA2, CLDN7, CLN3, CLTCL1, CNOT7, CNR1, CNTLN, COL10A1, COL11A2, COL16A1, COL19A1, COL1A1,
COL4A6, COMT, CPNE6, CPS1, CPS1-IT1, CRB1, CREBBP, CTNNA1, CTNND1, CUL4A, CYLD, CYP1A1, CYP2D6, DAXX, DCK, DENR, DEPDC5, DHRS2, DHRS7B, DLD, DNAH3, DTX3, DUSP4, EBP, EDDM3B,
EGR4, EID1, EIF2B3, ELAVL1, EML3, ESRRA, EVA1B, EVX1, EXT2, FAM114A2, FAM13A, FAM149B1, FAM215A, FERMT2, FGFR2, FGFR3, FN1, FXR2, GABRG2, GCAT, GCG, GFI1B, GHRHR, GJB5, GK,
GNB3, GNL3LP1, GOLGA2, GP2, GPRASP3, GRN, GTF2A2, GTF2H5, GTPBP4, GUK1, GYG2, H2BC8, HADHB, HCN2, HDLBP, HES1, HFE, HK2, HLA-DMA, HMG20B, HOXB6, HSD17B12, IARS2, IFRD1, IL4R,
KIFBP, LAGE3, LINC00574, LYRM1, MAGEB2, MAPKAPK5, NALF2, NGRN, NIBAN1, NPC1, NPRL2, NTRK2, OXCT1, PEBP1, PIGB, PLEKHJ1, PLK1, POP4, PPAT, PRKACA, PRKAR1B, PTPN1, PUF60, QTMAN, RADX,
RC3H2, RETREG2, REX1BD, RITA1, RPL23AP7, RRP12, RTL10, RUVBL1, SHC1, SKIC2, SKP1, SLC2A6, SOCS2, SPDEF, SPR, STAMBP, STAT5B, STK25, TBC1D31, TBP, TEDC2, TFDP1, TNFRSF4, TOR1A, TSPAN3,
UFM1, VAT1, YJU2, ZNF821
